LGI4
Homo sapiens, CM4AI KOLF21J CRISPRi Gene Perturbation Atlas, Harmonizome

Up-regulated genes (234):
PRR18, MYO5A, CATSPERZ, ENPP6, POU5F2, OBI1, A1CF, ZC3H11C, SPI1, ACTG2, NKX2-2, PODN, KCNE1, FOLR3, CORO7, XK, RBM20, ATOH1, OR52N2, CATSPER3, OLIG3, MTMR11, SMCO3, GCKR, DHRS9,
OR52A5, GOLGA8H, SIM1, NT5C1A, GAPDHS, SQOR, SLC23A3, CADM3, C2orf80, LRRC40, HYAL1, HMGXB4, H3C13, CCDC13, GPR75-ASB3, SH3GL2, C1QTNF1, MPPE1, GBA3, EXTL1, RASGEF1B, PYDC1, SPHKAP, LRRC73, MB,
RUNX3, CLDN24, MED28, FMOD, CIMIP5, FBXL19, OR8D4, TNFSF18, TMEM86A, SLC2A1, MED14, HLA-DOB, MS4A13, CRYAB, RFFL, PALLD, EIF4E1B, PRR16, MRPS18C, SCNN1B, PF4V1, MYOM3, ASCL3, LVRN, CSNK2A3,
NGFR, PCDHA3, CD40LG, CLEC6A, ASZ1, ZNF503, CTHRC1, ADRA2A, PARD3, DMTN, SECTM1, FOXC1, GPAM, BCAT2, MMRN2, FGF2, SPRN, CDK20, NAA11, KLF1, ANTXR2, C11orf91, MORN4, FRG2C, GLRA3,
YJEFN3, BSND, CCDC93, VENTX, ARHGAP6, UPP2, CCL25, NAGLU, TMEM221, DIPK2A, TFF2, CELF6, TAS2R1, NAPSA, C2CD2L, GFAP, SHBG, CELA3A, PAQR6, CFHR4, FCHO2, LBX2, MED17, WSCD1, MUC6,
GAD2, PCDHA2, TMEM8B, PMP2, TAS2R5, NR1H4, RFTN2, RNASE11, TOP2B, CD48, PSME1, ECM1, C11orf24, PP2D1, SIAH3, OR5P3, ZGLP1, KCNE3, PRDM7, TSPAN19, NR1I2, GDF6, DNAH12, OR2A12, FLRT3,
FCHSD1, DCN, TXNL1, NMUR1, RILPL2, CFAP107, WRN, CLNK, NBEAL1, IL33, FAM9C, MMP20, CELF3, KL, KCNU1, PBOV1, TNN, NTMT2, PHOSPHO1, RHOT2, FAM181B, TXLNB, CACNA2D1, ADAP1, RBM11,
MRGPRX3, EFCAB12, ZNF592, DRD4, FH, MBOAT4, EMCN, CHST12, KLHL6, IGF2BP3, C10orf67, AKAP12, IRF8, PROZ, ZMYND15, CCDC190, PAK3, H3-7, SPAM1, CCDC170, PAX7, SMKR1, HS3ST6, BGN, TMEM201,
ST3GAL5, HSD11B1, CCDC178, SPMIP3, CCR3, NLGN4X, SLC51B, N4BP2L2, PRKCI, CBY3, TECTA, PSORS1C1, NYX, CYP27B1, ENTR1, MYL10, SPINDOC, MCHR1, NOTO, SLC25A34, RAB27B, MMP3, HMGB4, CIMAP2, ANKRD49,
CD28, CD300LF, C9orf152, DUSP26, RHOG, RND3, KIF12, ASCL2, SSTR5
